Gene set: GSE73433 Ctrl-vs-Ctrl-shRNA Hs Islet
Species: Homo sapiens
Database: Enrichr library Diabetes Perturbations GEO 2022
Study: GSE73433
Set type: genes differentially expressed in disease samples or models against controls
Resource: https://appyters.maayanlab.cloud/#/Gene_Expression_T2D_Signatures

Up-regulated or higher (218):
ACAN, ACTA1, ACTA2, ACTG2, ADAMTS1, ADAMTS16, ADGRD1, ADGRG6, ADH1B, ADH6, ADRA1B, AFP, AK5, ALPK2, ALPL, AMIGO2, AMOTL2, ANK3, ANKRD1, ANKRD30B, ANXA3, ANXA8, ANXA8L1, ASB5, ASPN,
ATP10A, B3GALT2, BANK1, BIRC5, BMPER, CARD16, CASS4, CCBE1, CCDC190, CCDC80, CCDC81, CCIN, CDC42EP3, CDH10, CDK15, CFHR1, CHN2, CHRM2, CLDN1, CLDN11, CLIC3, CNN1, COBLL1, COL11A1, COL6A6,
CPA3, CPA4, CPNE7, CRIM1, DAAM2, DDAH1, DEPTOR, DHRS3, DIAPH3, DKK1, DSC3, DYSF, EDN1, ELOVL2, ELOVL6, FGD4, FGF1, FGF9, FILIP1L, FMN1, FOXM1, FRMPD4, FST, GBP1, GDF5,
GDF6, GPR17, HACD1, HAPLN1, HAS2, HHIP, HTR1B, HTR2B, IL20RB, ITGA6, ITIH3, JPH2, KCNA3, KCNH1, KCNQ5, KCTD16, KCTD4, KIT, KLF2, KLHL4, KMO, KRT18, KRT19, KRT33B, KRT34,
KRT38, KRT7, KRT80, KRTAP1-5, KRTAP2-3, LIMS2, LMCD1, LMO7, LMOD1, LRRC2, LRRC71, LYPD6, MAMDC2, MAP3K7CL, MATN3, MEST, MET, MKI67, MPP4, MYBL2, MYEOV, MYH15, MYH2, MYO7B, MYOCD,
MYOF, MYOZ2, MYPN, NAV3, NBPF4, NCKAP5, NEDD9, NEIL3, NEXN, NLGN1, NLRP10, NPY4R, NREP, NRK, NRXN3, NTM, NUAK2, OLR1, OSTN, OVCH2, OXTR, PADI1, PADI2, PBK, PCDH10,
PDCD1LG2, PDE1C, PEAR1, PKP2, PLEKHA7, PLK4, PLN, PODN, PRR11, PRR15, PSG1, PSG3, PSG4, PSG6, PSG8, PTPRB, PTPRQ, PTX3, RASGRP1, RGS7, RGS7BP, RIMS1, ROR1, RRM2, RXFP1,
SAMD3, SCN9A, SERPINB2, SERPINB7, SGCG, SH2D5, SH3RF2, SHROOM2, SHROOM3, SKA2, SLC1A7, SLC28A3, SLC8A1, SMCO3, SMYD3, ST6GALNAC5, STC2, STYK1, SULF1, SYNC, SYNPO2, SYNPO2L, TAGLN, TEK, TENM2,
TGFB2, TGM5, THBS1, THEMIS, THSD4, TK1, TLR3, TM6SF1, TNFRSF11B, TNNT2, TPM1, TPX2, UBE2C, UBE2U, UHRF1, VEPH1, VGLL3, WNK4

Down-regulated or lower (235):
ABCC8, ABCG1, ADAMTS4, ADCY8, ADGRB1, ADORA2A, AIF1L, AIRE, AKR1B10, AKR1C1, AKR1C2, AKR1C3, APOE, ARC, AREG, BAALC, BAIAP3, BCL2A1, BCL2L11, BDKRB1, BDKRB2, BMF, BMP2, BRINP1, C2CD4A,
C2CD4B, C7, CACNA1G, CCL20, CCL5, CCL7, CCR1, CCR7, CD82, CDH23, CDK5R2, CEBPA, CES1, CHGA, CHGB, CHI3L1, CHI3L2, CHRDL2, CHRNA3, CHRNB2, CHST1, CILP, CMKLR1, CNIH3, COBL,
COL21A1, COL22A1, COL9A3, CPZ, CRTAC1, CSF3, CSPG5, CST1, CST2, CXCL1, CXCL3, CXCL6, CXCL8, CXCR4, CYP19A1, DCSTAMP, DERL3, DIRAS3, DISP3, DLX3, DNER, DPYS, DRAXIN, DTX1, DUSP4,
ECEL1, EDNRB, EFR3B, EGR2, EGR3, EIF3CL, EREG, F5, FAIM2, FAM43B, FBXO2, FCGBP, FER1L6, FXYD2, FZD10, G0S2, GALNT9, GFRA2, GJB2, GPR4, GRIN2A, GRM2, HAP1, HAS1, HBA1,
HES7, HEYL, HSD11B1, HSPA6, ICAM5, ICOSLG, IFNLR1, IGFBP1, IL11, IL1B, IL1RN, IL33, IL36B, IL36RN, IRF5, ISM2, KCNC3, KCNE5, KCNK3, KCNN3, KIF1A, KRT79, LAMC3, LBP, LIF,
LONRF2, LONRF3, LPL, MAFA, MAFB, MAGEL2, MARCKSL1, MEGF11, MERTK, MGP, MMP1, MMP10, MMP11, MMP3, MT1F, MT1G, MT1X, MT3, NDP, NGFR, NPIPB9, NPTX2, NPTXR, NR4A2, NTN1,
NTRK1, OASL, OLAH, P2RY1, PARM1, PCDH20, PCSK1, PDK4, PECAM1, PILRA, PITPNC1, PLIN1, PPARGC1A, PPP1R14C, PRG4, PRL, PSD, PTGES, PTHLH, PTPRN, RASD1, RASD2, RASL12, RDH8, RET,
RGPD2, RGS1, RGS2, RHBDL3, RHCG, RIMS2, RNF112, RSAD2, RUNDC3A, RXFP3, SAMD11, SBK3, SCG2, SCN4B, SERPINA1, SERPIND1, SERPINF2, SFRP2, SH2D2A, SLC16A6, SLC17A7, SLC1A2, SLC22A31, SLC30A3, SLC51B,
SLC6A15, SLCO2B1, SLCO4A1, SLITRK4, SMOC1, SNED1, SOD2, SOX4, SOX8, SPINT1, SPON1, SST, SSTR2, STC1, TAC1, THBD, TIMP1, TMEM132B, TMEM151A, TMEM158, TMEM26, TMT1B, TNFRSF18, TPBGL, TREM1,
TRIM9, TSPAN1, UNC5D, UNC79, VASH2, VGF, WNT10B, YPEL1, YPEL4, ZFP92
